Organism: Homo sapiens
Source: Enrichr library RNAseq Automatic GEO Signatures Human
Set type: genes differentially expressed between conditions of a GEO RNA-seq study

Up-regulated or higher (250):
IL15RA SLC25A25 CAV1 DEPDC1 CD69 SLC7A11 TINAG RP3-370M22.8 IFRD1 SAP30L SESN2 IFI16 CHAC2 MAN2A1 RNF169 RIMKLB NXF3 TLR2 ADH6 ACVR2A AURKA AHSA1 GRIK5 PJA1 NME1-NME2
STX11 TLR7 MAN1A1 CACNA1D SMIM5 CAMK2D CLIP4 GPR18 RUMY4 CERS2 GCLM SLC38A2 CH17-431G21.1 RP11-432B6.3 DTX4 TANGO2 HDAC9 BANK1 CLPB HEPH FAM177A1 LRRCC1 PCBD1 HSP90AA1 AC243734.1
NHSL1 H3C8 AC006987.6 CRYZ MS4A1 SQSTM1 PHGDH HBD FCRLA ME1 PHACTR1 GCSAM SLC5A3 GALNT4 ATP5F1AP10 NUTM2D CBS MEF2C ITPKB SELL ATP1B1P1 C12orf57 SLC39A14 SQOR PMS2P2
INHBE SMG1P4 HDX HSPB1 COL24A1 CASZ1 ABC13-47488600E17.1 ZDHHC11 CYBRD1 GPAT3 VCL GNPDA1 PCK2 PTGER4 SAMD9 TMEM100 NEU1 FZD7 SYT6 CCDC71L ZBTB38 RP11-458D21.5 LIN7A CCL2 EYA1
REXO2 ACADS SERPINB10 PLS1 TNS3 RP11-1319K7.1 HERPUD2 CTSC CARS1 MBNL2 HNRNPA3P6 RP11-755J8.1 WWC1 RP11-195E2.2 RP11-330H6.5 BZW2 ASB9 CTD-2192J16.17 H3C7 LPAR6 COL5A3 HSPH1 CCNB3P1 SH3TC1 PSRC1
HMOX1 SSPN KCNJ2 THAP2 EGF LIPE BST2 CENPE HHLA2 GOT1 BTBD8 SH2D3C APOL6 TNFRSF19 CLDN2 RPL21P75 NBL1 PSAT1 AKR1C3 RCN2 BCAP31 RASAL3 TREML2 NDUFC2-KCTD14 RP11-651P23.4
IRAG2 GIMAP2 RCN1 DNAJB14 ADAM8 CPS1 PALD1 LMO4 DDIT3 ATF7IP GLS ERVMER34-1 KIFC2 TSPAN5 FDPS H2AC6 LLNLF-176F2.1 BCAS1 LRRC8A GPD2 CDC14A GRAP2 STK3 RP11-219A15.1 CDC42EP1
FTL CHAC1 ISY1-RAB43 EIF4EP2 RP11-96O20.4 PPM1M FUNDC2 GTPBP6 HTR5BP PIR IFIT2 CENPA KCNK9 FAM153A KYAT1 KNSTRN CHORDC1 MICAL2 ZNF420 GVINP1 MSC CTH FOXO1 CTA-714B7.4 LRP12
NQO1 MEIS1 ABHD4 CEBPB ARID5B ARHGAP9 DNASE1L3 JADE2 PCTP SIRT1 NUDT9 BIN2 CKS2 CYP51A1 SLC7A5 CD48 SPART TTK SGK1 SERPINH1 ANKRD53 SYS1-DBNDD2 CLCN7 PTPRG B3GNT2
MARS1 TBC1D16 RPL9P7 ISL2 ERICH3 SSTR2 FAM78A ANO4 FRAT2 SLC1A5 CCL3 B3GLCT ID3 FBXO30 BAMBI TMEM177 FTH1 AARS1 ASAH1 ZFAT JDP2 NR4A1 ST6GAL1 MRPS30 LCN10

Down-regulated or lower (250):
ABCA13, AC004057.1, AC010970.2, AC011330.5, AC026348.1, AC027682.1, ADA2, ADAM11, ADARB2, ADAT2, ADPRS, AKAP6, AL365273.1, ALDOC, ANKRD37, ANKZF1, APBB3, APOL1, APOL2, ARL2-SNX15, ARLN, ARRDC3, ATP6AP1L, BBOF1, BCKDHA,
BHLHE40, BIVM-ERCC5, BMS1P4, BMS1P7, BNIP3, BNIP3L, BNIP3P1, BPNT2, C16orf89, C3orf18, C4orf17, CABLES1, CACNB2, CAPN14, CARF, CCDC191, CCL22, CD38, CD72, CDH6, CEMP1, CFAP44, CFAP57, CFAP96, CLMN,
COX20, CTD-2006C1.13, CTD-3105H18.4, CXCR4, DAPP1, DHRS13, DMBT1, DNAH17, DPCD, DUSP16, DUSP3, EFEMP2, EFNA3, EGLN1, EIF3CL, ENO1, ENO2, EPSTI1, ERLEC1P1, ERMN, ESRRB, ETV6, F8A1, FAM162A, FANCI,
FBXO17, FBXO41, FCRL2, FGFRL1, FSBP, FSCN1, GCSHP5, GNLY, GOLGA8A, GOLGA8B, GPR146, GPR171, GYS1, H6PD, HELZ, HERC1, HIC1, HILPDA, HK1, HK2, HNF1B, HSF4, INSIG2, IPMK, ITGA6,
ITGB3, KCND2, KCNMB1, KDM3A, KDM4B, KMT2E, KRCC1, KRTAP5-11, LA16C-306E5.2, LDHA, LHFPL3, LINC00674, LMLN, LRRC46, LTB4R2, LY75-CD302, LYST, LZTFL1, MAPK7, MCTP2, MFGE8, MIMS1, MNMIP1, MOAP1, MOB3A,
MPI, MROH3P, MSRB1, MT-ND1, MTND2P28, MTRNR2L10, MYO1G, N4BP2, NARF, NCKIPSD, NDRG1, NEDD9, NLRP3, NOL3, NRIP1, NRN1, OSCAR, P4HA1, P4HB, PAM, PDCD1LG2, PDK1, PEAK1, PEX11A, PEX3,
PFKFB4, PGAM1, PGK1, PIGA, PIGL, PIGZ, PIK3IP1, PIK3R6, PLCD1, PLEKHA2, PLIN2, PMS2CL, POFUT4, POM121C, POU2F3, PPME1, PPP2R5B, PRSS53, PTAFR, PTPRM, PTPRN, RAB20, RAMACL, RAPH1, RBM3,
RDH10, REL, RGPD2, RIOK3, RIT1, RLF, RNASET2, RNMT, RP11-12J10.3, RP11-155G14.5, RP11-212D19.4, RP11-465B22.3, RP11-572P18.1, RP11-61L23.2, RP11-903H12.5, RPL37P6, RUBCN, SAMTOR, SAP30, SDAD1P1, SEC61G, SFXN2, SKP1P1, SLC25A29, SLC25A36,
SLC2A1, SLC2A5, SLC35E1, SMG6, SOAT2, SPAG4, SRR, ST3GAL1, STC1, STS, SUSD1, TCAF2, TENT5C, TFPI, TGM5, THSD7B, TLE6, TMEM107, TMEM200A, TMEM218, TMEM67, TNFRSF13C, TOMM20, TRADD, TRIM7,
TXNIP, ULK4P3, UPRT, UVSSA, VGLL4, VKORC1, WDR45B, WDR54, WSB1, XPNPEP1, YEATS2, ZBTB1, ZBTB25, ZC3H6, ZC3HAV1L, ZNF160, ZNF292, ZNF318, ZNF395, ZNF441, ZNF550, ZNF584, ZNF654, ZNF709, ZNF876P

Gene list: Modifications 5Mc 5Hmc Influenced GSE65943 1
Study: GSE65943
